Cell-essential genes in MFE-319
Homo sapiens, BioGRID ORCS

To identify gene hits at an FDR < 0.05, ORCS estimated FDRs for the CERES Avana dataset using customized gold-standard positive and negative sets of genes. The custom positive set included genes essential in at least 90% of cell lines in both the CERES Avana dataset (PMID:29083409) and the 10 lines included in Bertomeu et al. (PMID:29038160). The custom negative set included genes essential in zero cell lines from one of the two datasets and in <=10% of the other dataset.

Cells: MFE-319 (Endometrial Cancer Cell Line)
Setup: Timecourse, 21 Days
Phenotype: cell proliferation
Library: Avana (CRISPRn, knockout, Cas9)
Format: Pool, negative selection
Genes scored: 17670
Analysis: CERES
Hit criterion: Score.2 (FDR) < 0.05
Study: Meyers RM (2017), PMID 29083409

Hits (1776):
BUB3, RPL37, RPL12, RNPC3, RAN, DNAJC9, DPAGT1, NCBP2, POLR2L, YRDC, SS18L2, POLR2J, PSMB3, CDC45, RPL23, PSMD7, PSMB6, CDCA8, SNRPA1, KIF11, PCNA, FARSB, TXNL4A, CDK7, RPS20,
PSMA6, FAU, CDAN1, RPS13, UTP4, AIRIM, HAUS1, POP5, SNRPD1, CHAF1B, THAP1, PSMA3, DBR1, ARMC7, RACK1, CDC20, SRSF2, CDC123, RPL9, NIP7, CCT4, MED30, CENPW, SFPQ, INTS3,
XRCC6, NEDD1, SNRNP200, MMS22L, RPL10A, POLR3K, GINS2, RFC3, POLR2I, PRPF38B, RPL4, RPL11, CDC16, SARS1, PRELID1, LUC7L3, ANKLE2, SMN2, GTF3A, DAD1, SF3A1, CIAO3, NCAPG, SNRPE, PAFAH1B1,
EEF2, PSMB4, MYC, AK6, EXOSC8, DUT, TBCB, TRMT112, FBL, ZMAT2, ESPL1, RPA2, TBC1D3C, AARS1, SYS1, SNAPC1, ATP6V1F, VPS25, SNRPB, RUVBL1, CDC7, SUPT6H, WDR82, GEMIN5, COPS6,
SF3B5, PSMD14, ZNHIT2, CRCP, COPB1, WDR43, PFDN2, DDB1, DDX56, CPSF4, SOD1, SCAP, POLR2B, BRF2, DTYMK, EIF2S1, PLK1, AFG2B, RNGTT, MDN1, POLR1C, DONSON, MASTL, CFAP298, CDK1,
HSPE1, HYOU1, HSPA5, CDC23, LSM2, MED11, DERL2, CPSF1, RRM1, PSMG3, KPNB1, SRBD1, ATP6V0C, PMPCB, POLR3H, PELO, OSGEP, PDCD2, SNRPF, MTBP, ETF1, PSMA1, RRM2, RPS9, EIF3G,
INTS4, IMP3, HNRNPH1, DHX33, SNAPC5, TAF6, DHX37, LRR1, RPS11, NUP43, CHMP6, BUD31, ST20-MTHFS, RAD21, PSMG4, CRKL, EIF5, PRMT5, EIF3E, RPS29, POLR3A, PDRG1, CTCF, RPS8, CDC5L,
RPLP2, RBM25, TAMM41, EIF3B, INTS6, SPC24, SUPT5H, ZPR1, SF3B4, XAB2, POLR2E, WDR74, ALG2, CDC27, PRPF8, PRPF19, H3C15, UBE2M, THOC1, SNRNP27, YARS1, CCND1, ATP2A2, TAF8, POLD3,
CDT1, NELFB, INTS9, SDE2, MIS18BP1, RPLP0, POLE2, HNRNPK, DNAJC17, POLR2D, DDX49, TARS1, RPL32, HINFP, WEE1, EXOSC4, TTI2, RFC2, NUDT21, SNAPC2, PPP1R2, SBDS, SNRNP25, RPS19, SRSF7,
SLC39A7, GPN2, ATP6V1B2, MIS18A, TELO2, YKT6, PPP1R12A, TIMELESS, SAP30BP, CCT3, RBM22, USP5, EIF6, KRR1, WDR75, NFS1, GPN3, PRPF31, RBM39, RPL27, POLR2C, TAF1C, PHF5A, WDR77, SENP6,
ORC6, RUVBL2, UTP20, ELP5, RPL19, NUP205, VCP, CENATAC, DHX8, UBL5, DYNLRB1, SMC2, SF3B1, RPAIN, RPL31, PFDN6, SRFBP1, SBNO1, CHORDC1, SMU1, ATP6V0B, SEC61A1, GUK1, RPS3, SNRPD2,
ANAPC11, PPWD1, HEATR1, RPL8, XPO1, CIAO2B, RPS28, TOP2A, RBM8A, NUS1, GSPT1, RPS15A, ANAPC4, PPP1R8, NUP93, DDX41, RSL24D1, U2AF2, PSMC5, MTOR, WDR5, SMC4, RPP21, RMP64, EIF1AD,
HSPA9, GRB2, HNRNPC, PCBP1, PSMD3, MVK, CHMP2A, NACA, MCM7, EMC3, MED6, GRPEL1, PWP2, UTP15, CRNKL1, SF1, RPL7, RPS16, NOL7, EXOSC6, LYRM4, TANGO6, ATP6V1A, RPL17, EIF3H,
LTO1, NDC80, RPL35, TCP1, H2BC11, ACTR2, LSM7, RIOK2, SLU7, WBP11, BIRC5, TMED7, RPL6, RRS1, IARS2, INTS11, NSMCE3, MAK16, NOL6, RGPD6, NOL10, PMF1, NOC4L, FOXD4, FERMT2,
CHEK1, GARS1, VHL, COPG1, SNU13, SF3A2, POLR2A, TINF2, EIF3A, SAE1, CENPK, CNOT3, HAUS5, CIAO1, CDC6, DHX15, ECD, SSU72, SLC7A6OS, DTL, FIP1L1, ANAPC2, CACTIN, RPS25, GINS1,
WDR18, SAP18, RPS6, TRAPPC4, VPS13D, PSMA7, QARS1, PRIM1, BUD23, TBC1D3H, PSMG1, NOP56, PSMD6, TRAPPC1, HNRNPM, RPAP1, LONP1, PUF60, FGF10, SF3B3, PRPF3, BUB1B, URB1, NUP88, TXN,
PSMD4, PELP1, ELL, TBCC, PABPN1, TIMM10, RPP40, STRAP, NOC3L, COPA, RPL24, TSR1, KTI12, TTC27, RPL27A, GLE1, ACTL6A, RPN1, OIP5, DYNC1I2, CCDC86, NUP133, NOB1, ZBTB11, THOC3,
MARS1, PRPF38A, EIF4A1, SYF2, MED19, KIN, FCF1, MED8, ZMAT5, SEC13, PAM16, CNIH4, POLR3B, PSMB5, PAK1IP1, PSMA5, POLR2K, POLR1F, RRP12, BOP1, ICE1, CUL1, CHERP, DDX55, BRF1,
ISCU, RPL18, EFTUD2, WDR25, RPA1, EIF3M, PHB1, SNAPC3, RPL7A, POLE, PFN1, SART1, TONSL, RFT1, RPL36, POLR1A, UFD1, TTI1, EIF2B3, RACGAP1, URI1, RAD51D, EIF3F, CCT2, SHQ1,
NELFA, INTS5, DDX23, IK, TRNT1, BYSL, EPRS1, PRPF6, SSRP1, ZFC3H1, SNW1, UTP3, SRP72, RABGGTA, NPIPA1, ZBTB35, KARS1, COPB2, RPS3A, SPC25, NOL9, ZCRB1, NOP9, BCL2L1, DHDDS,
RCC1, ESF1, COG3, PCF11, NHP2, EEF2KMT, EEF1G, LSM8, RRP15, RPL14, RPS2, MYBBP1A, TRRAP, RNMT, YARS2, CSTF1, RBM48, CCNH, THOC7, SMC3, EIF4A3, INTS7, EXOSC2, GTF2B, DCTN6,
MCM2, SRRT, ATL2, ANKRD20A2P, INCENP, GTPBP4, MCM5, MED9, MTREX, DHPS, NOP10, RPS27A, YJU2, SRSF3, TUBGCP2, ZNF830, CSNK2B, PLA2G10, RPL5, EBNA1BP2, TAF5, CCAR1, ROMO1, MCL1, SRSF11,
WARS1, VARS1, FAM86B1, DYNC1H1, PAXBP1, ELOB, FNTB, CTNNBL1, ALG14, EMC7, NOP58, SNIP1, NOP14, TPR, POLR3D, DPH3, RNPS1, TRAPPC8, RAE1, BUD13, DDX47, XRCC3, DDX24, EP400, PSMC6,
SCFD1, PSMA4, CENPA, TRAPPC11, VIRMA, SON, PSMA2, POLR2H, EIF3I, NOP16, GTF2A1, PPP1R11, ARGLU1, PRMT1, SMG1, GPS1, HDAC3, TOMM22, EIF2B2, RPA3, ILF3, SNRPC, UBR5, EIF3CL, UBIAD1,
DMAP1, SPOUT1, FMC1-LUC7L2, ZNF207, GEMIN4, TRIAP1, MFAP1, PSMD1, GINS3, PGD, TMEM258, RIOK1, NMD3, KANSL3, NRDE2, PSMC3, NUP85, COPS5, MUS81, DNM2, PCBP2, GTF3C1, CLNS1A, SF3A3, NUTF2,
ST20, H2AC20, ELP6, LSG1, ECT2, CDC37, RPS17, U2AF1, PDCD11, ATP1A1, CDK4, SNRNP70, NARS1, DCTN5, CCNB1, RBM17, TICRR, BMS1, BCAS2, HNRNPU, VPS41, SF3B2, PRPF4, AQR, PDAP1,
ZNF559, GTF2A2, TTC1, U2SURP, RRN3, NIFK, RSL1D1, MRTO4, EMC4, TERF2, SYMPK, POLR3E, CLP1, KIF23, EXOSC3, BRD4, NSF, RPN2, METTL16, RBM42, PSMB2, CHAF1A, NXF1, DCLRE1B, EXOSC10,
RPL13, NMT1, TNPO3, NEDD8, ARL2, PTK2, STIL, DDX54, DNAAF10, ALG1, FXN, LSM3, AHCTF1, MVD, RRP7A, IMP4, SRP14, GTF2F2, RPS24, CSTF3, SREBF1, TOMM20, RPP14, AKIRIN2, RPS12,
JAZF1, PPP1R15B, CEP43, TPX2, PSMC2, TAF7, CDC40, TLN1, POLR2F, MAD2L2, MNAT1, POLD1, CLTC, ARMH3, GPN1, PRPF40A, SRSF1, TUT1, NBAS, BRK1, SNRNP35, UTP23, PABPC1, RAD9A, GNB1L,
FAM25G, YEATS4, PFDN1, IARS1, EIF2B4, RABGGTB, ZNF492, CMTR1, SNRPD3, INTS1, NAA15, ALG11, NUMA1, ADSL, SASS6, KRI1, TUBGCP3, MCM4, MAT2A, METTL3, SETD1A, NUBP1, BDP1, DDX18, TMED2,
ZNF254, CKAP5, GEMIN6, CHD4, TAF4, TOPBP1, NOM1, ATR, RPS14, TMED9, CARS1, SMG5, WDR12, RIC1, CNOT1, H2AC12, H2BC13, UBA2, NFYC, PPP4C, NOTCH2NLA, SETDB1, PRC1, USP36, VMA22,
PSMG2, ERH, SMG6, DARS1, AURKB, NUP153, CMPK1, RPAP3, PTPN11, NAPA, WDR46, TGS1, DDX19A, AURKA, PSMD13, RBBP6, PTPA, DDOST, GTF2E1, SPCS2, HYPK, HMGCR, MCM3, RPL3, RBM28,
COX17, MPHOSPH10, UBTF, CENPN, UPF2, ABCG1, HSPD1, RPP30, WDR55, PHB2, NUDT4, AHCY, H3C13, RPS18, SRP54, ILF2, DIAPH1, RPL18A, SRRM2, EIF3D, ELP1, MED24, TUBG1, RPS27, ATP6V1G1,
DIS3, FNTA, DDX10, TOMM40, BANF1, NCBP1, IPO7, CDK9, SRPRA, GMPS, XRN2, ALDOA, NVL, RPSA, RPF1, ZC3H8, DPY30, CENPT, MRPL33, MST1, CPSF2, PTPMT1, ZNG1B, HMGCS1, GGTLC2,
MIB1, RBAK-RBAKDN, PHAX, KIF18A, TBCA, SEM1, ZNF676, 729574, PGS1, RPL38, SPCS3, NOP2, PRRC2A, BORA, DIDO1, ZNF382, RBBP4, CDIPT, UTP11, HSD17B12, RPS19BP1, HAUS6, NAA50, EWSR1, GEMIN7,
TRIT1, DDX27, NPAT, PPP1R10, TUBGCP5, AQP7, PTAR1, TSG101, LSM12, EXOSC7, MLST8, KANSL2, ARPC4, PKM, THOC5, RPL15, ELAC2, ORC1, NBPF11, KRTAP5-7, TBL3, TUBB, PMPCA, RPAP2, NOLC1,
KAT8, NFYB, H2BC6, ACTR6, AFG2A, TTK, LTV1, DCTN2, SURF6, MARCHF5, PCID2, EXOC4, SYVN1, MED26, WDR3, COPS3, ELP3, NUDC, CWC22, NUP107, PTPN23, OTOP1, CENPC, CCDC59, MRPL21,
PPAN, CCNA2, VPS18, CENPH, EEF1A1, BCAR1, GMPPB, NAT10, DDX42, SLC35B1, CHCHD1, PSMD12, PPP2R3C, IER3IP1, ZNHIT3, CTDP1, SEC63, REV3L, ANAPC5, EIF4E, GGPS1, STX5, GPX4, CHMP5, GOLGA6L1,
TSPYL5, CFD, NUF2, CINP, RGP1, EMC1, RAD51C, CEP131, BRIX1, MRPL57, TP53RK, PAF1, RTF1, USP8, POLR2G, BRCA2, LETM1, TUBGCP4, MRPS23, TRAPPC3, CCT5, EPOP, CDC42, RBBP8, YJU2B,
PXN, TOP3A, YAE1, GRWD1, RBM19, FBXO5, GTF2H4, WDR70, PSMD11, POLR3C, HAUS8, BARD1, DCTN3, RPL26, NUP214, NUP62, ACTR10, ZC3H18, PSTK, PREB, CTU2, H3-3A, XPO5, KRABD5, VPS28,
RPS5, ZNF407, CDC73, EP300, PDS5A, FEN1, RPS15, WDHD1, MARS2, HSPE1-MOB4, SEH1L, VMA12, HSCB, MED18, CAPZB, LSM4, CPSF3, PRELID3B, TERF1, GBF1, RANBP2, VMP1, ANAPC13, STRN, HJURP,
ISY1, DHX36, NCAPD2, ACTR1A, TSFM, CPSF6, UPF1, EPN3, COIL, CEP192, MED1, SNRNP40, NRBP1, DOHH, NUP160, TAF10, HAUS4, SUPT16H, EXOSC5, RPS7, PSMB1, CSE1L, ANKRD18A, GNL2, DHX9,
SRP9, RFC5, SNRPG, DENR, APC, DICER1, TIMM23, TARDBP, MEPCE, ZNF574, RPE, GTF2H1, ZNF763, SRPRB, NSMCE1, COPE, ESS2, AFG3L2, SGF29, OR4F4, ABCF1, NLE1, PHF12, SRP19, HARS1,
NBPF3, YBX1, PPIA, IPO9, SIN3A, RPS23, NCKAP1, PPIL4, SPTSSA, CDK11A, TSEN2, HNRNPL, PKMYT1, RBBP5, POLR1E, H2AZ1, RINT1, NAA25, ATP5F1C, DDX51, RPL17-C18orf32, H2AC8, TUBGCP6, IPO11, GOLGA8K,
NAF1, GTF3C2, MOCS3, TM9SF2, PSMD2, SNUPN, GINS4, MED28, PLK4, PTDSS1, POTEG, RRP1, RPTOR, RPLP1, LENG8, SACM1L, RPL23A, SDHD, TMEM167A, NUP54, MCM3AP, PPARGC1B, ERCC2, NPLOC4, ZNG1C,
NELFE, SLC25A3, EXOSC1, SRCAP, H2AC4, TPT1, PSMC1, MRPL27, UBA3, CRAMP1, ANLN, EEF1B2, MRPS34, PPRC1, C19orf53, POLD2, CIAPIN1, BCLAF1, FDXR, ATP6V1E1, HSPA14, USP10, RPL7L1, OSTC, ELMO2,
MANF, ARCN1, STX18, XRN1, CYCS, DDX21, PPP1CA, POLR1B, RHOQ, POLR3F, TBCE, HAMP, UGCG, USPL1, MED17, RAD17, CCDC174, COPZ1, SNF8, MCM6, PI4KA, UQCRFS1, RBMXL1, MRPS21, VPS33A,
OR1J1, FLII, GOLGA6A, NDOR1, RAB18, HSP90B1, BAP1, CYC1, ABHD11, H2BC4, SFSWAP, NRF1, GNL3, COX7C, SAMD4B, MRPL4, POP1, SEC61B, FAF2, H1-4, MED10, ABT1, VPS51, AAMP, TRA2B,
SSH2, TEDC2, ARMC5, OR7D4, PPP2CA, SMARCB1, MZT1, SEC61G, POLA2, TPP2, INS, ZMYND8, MECOM, POP7, TBCD, EIF4B, NAGLU, NCAPG2, EXOC8, SMNDC1, SEPSECS, CHCHD4, GJA3, NBPF15, ERBB2,
NDUFB4, SRRM1, MKRN1, MIMS1, GSTT2B, PPM1E, CENPE, CWF19L2, TADA3, UXS1, OR2A1, PPIH, NUP98, UBE2G2, AGAP6, C17orf58, DDX20, BRD2, MBTPS1, SUPV3L1, PES1, LINC03124, SYNCRIP, THG1L, PI4KB,
ZBTB17, ALYREF, SERF2, DDX6, GFER, EIF2S2, DHX16, GAR1, BANP, GOLGA6L10, ATP5F1D, UBE2N, NUP155, KLC2, CBX1, SRSF10, UBAP1, LPAR2, SMG7, ACIN1, BRCA1, COASY, PAGR1, SNAPC4, DDN,
MRPL10, HARS2, WDR1, URM1, ANAPC1, HIRA, SDF2L1, ISG20L2, H2BC14, KRTAP4-2, EIF5A, STT3B, YTHDC1, NAE1, RPL37A, HEMK2, MTRNR2L8, ACTR8, SUGP1, HOXC10, RCL1, GOSR2, YPEL5, MED4, GTF3C6,
TSEN34, EXOC1, YAP1, SOD2, NKAPD1, NPIPB6, ICE2, EIF2B5, MRPL53, SPATA31A6, ITGAV, PWP1, ASB6, TMED8, ZNF253, KAT5, SART3, PLRG1, NDUFA11, LAMTOR4, TAF1B, ASF1B, PYROXD1, ZNG1E, TRAPPC5,
PDCD5, MAGOH, RBM14, TMEM127, ATP5MF, RTCB, NAPG, TMA16, GAPDH, NOL12, MMS19, SCD, SRSF6, SUGT1, COQ4, TIMCC, UFM1, YY1, SEC16A, CLSPN, KDM2A, MRPL34, PLGLB2, PIK3C3, WDR83OS,
ACD, MRGBP, INTS2, CTR9, NDUFAF8, CSNK1A1, RNF20, CCT6A, TCERG1, COG4, LRRC37A3, TARS2, EIF3J, RNF168, BRAT1, ZNF442, ZFP69B, PEX26, TTF2, ZFR, WDR54, TRMT5, PPP1CB, OVCA2, TIMM29,
E4F1, BOLA2, CHMP7, SETD2, HNF1B, ANAPC15, EIF4G1, SLC39A10, TRAIP, DNAJA3, GTF2E2, DTHD1, PDCD7, PRPF39, PSME1, TEX10, AP1G2, TRIM49C, CACNB3, DLG1, CDC26, NOPCHAP1, NDUFB6, TADA2A, GATAD2A,
MAP3K11, MAU2, CEBPZ, MRPL49, RTF2, ATF4, XYLT2, HAX1, EFL1, METTL14, RARS2, UBQLN4, NPIPA5, RSAD1, UTP18, SDHAF1, SKP2, PPIL1, WDR73, CIT, DPY19L2, PEX1, PRPF18, H2AC13, DRD5,
ARHGAP11B, NFKBIE, TOR2A, PRDM10, RPS10, UBR4, ZNF335, FAM86C1P, TPH2, FAM89B, E2F6, RPP38, PEX6, CUL2, LINC02875, ATP10B, ORC5, PPP1R7, NUBP2, HNRNPD, TIMM44, IRX3, ZFP90, MICOS10, TIPIN,
SELENOW, MSTO1, DPM2, MED29, CDK2, RPL34, RANGAP1, TIMM13, GPHRA, XPOT, TAF2, DPPA5, ARHGDIA, DIPK1A, UQCRQ, GNAQ, MED22, SNAP23, SAMM50, NCAPD3, SEC62, DNAJC11, SREK1, DDX59, COX5B,
TFIP11, PNPT1, POLR1H, PSPC1, MED13L, SLBP, MTPAP, GTF3C5, EIF4G2, CYP2A13, COPS4, TGIF2-RAB5IF, GOLGA6B, DTD2, NDUFS5, DIMT1, RUMY2, LARP1, NDUFAB1, NSRP1, RSRC2, PAX8, TIMM22, GTF2H2C, NSA2,
SNRPB2, EIF2B1, LRPPRC, SLC7A5, SKIC8, ACTR1B, NOP53, WDR7, PTCD3, RAD52, HNRNPR, FRG2, ARFRP1, CCT8, H2AC14, RAC1, MRPL55, IPO13, COQ2, COX11, ZC3H13, RAD51, COPS8, ENSA, PSMD8,
NSL1, FAM32A, CDCA5, TSEN54, BCAS3, KMT2A, ARGFX, USP24, H2BC18, ZWINT, TRIM37, ACTG1, RPL22L1, TRNAU1AP, RCOR1, TAF12, CADM4, DDX11, PEX11B, INTS8, MED21, ISCA2, EIF3L, MEX3A, MSRB1,
NUP35, PRKRIP1, CCT7, KRAS, USF2, UBE2I, SMC5, CTBP2, WDTC1, KANSL1, MRE11, PSD4, CFDP1, OR11H1, FARSA, FPGT-TNNI3K, SF3B6, OR1E2, MGAT1, ADNP, MRPS6, ATP5ME, UTP25, CYS1, SCYL1,
DR1, FAAP20, HGS, NAA20, PYM1, PGBDF, THAP11, MRPS28, SMG8, ATP5F1B, CA7, TAF6L, RMI1, CIAO2A, JPH4, STON1-GTF2A1L, DSN1, NOS1AP, CS, CRK, JMJD6, CAPS, NOL8, MRPS5, POU5F1B,
ATRIP, NPB, DCTN1, TUBB8, GLRX3, PNN, PAQR3, CYP4F11, HOXD13, ABCE1, MED7, CRIPTO, NSD1, ZNHIT6, MIS12, ELOA3BP, MCMBP, TM7SF2, SOS1, FANCF, EIF1, MRPS11, CPT2, SPTLC1, UNC50,
PC, PDCD6IP, TBP, SDC1, STRIP1, RTTN, TULP1, PDE4DIP, CPAP, NCAPH, CPAMD8, COG8, GLRX5, CDH5, LCE1C, CHCHD2, CCSAP, USP37, DNAJC8, ITGA4, MRPL41, XRCC5, MAD2L1, LARS1, RPL41,
COMMD8, BUB1, RFC1, COX5A, RAC3, EXOSC9, USH1G, MRPL1, RNF40, METAP2, MRPS16, ZNF14, DLG5, STIMATE-MUSTN1, TMSB10, NUFIP1, METTL17, PTBP1, TFAM, ROPN1L, CHMP1A, LSM6, DRG1, DPH6, SCAF4,
GTF3C3, HLA-C, MRPL14, C16orf86, NFATC2IP, PCNT, SLC4A1AP, OR4N2, ZNF687, GOLGA6L6, RICTOR, MRPS31, CCDC137, RNF14, UQCRH, ARL4D, PFDN5, OR5K2, WBP1, ARID2, GTF3C4, MIPEP, OR2T3, PIGH, RBX1,
CRIPT, ZNF317, ZC3HC1, DROSHA, HES7, OST4, HS6ST1, SARS2, EXOC5, ERAL1, BCDIN3D, SYT15, OR7A10, PPP6C, POLG2, FAM133B, OTX1, BACC1, MRPS12, NDC1, COA7, UQCRC1, CCNK, MRPL38, MRPL43,
MOG, MT2A, KRTAP10-9, TRIM9, RBM33, VPS37C, KRTAP21-1, TICAM2, KIFC2, TAF3, COX15, TEN1, ARF4, ZNF506, RPL36AL, ZFP1, SEPHS2, GTF2I, KCMF1, RRP9, DDX1, ASB3, YPEL3, ZW10, EDC4,
RBM4, MAX, KRTAP4-7, DESI1, H2BC12, CFAP20, BIRC6, TNNT2, H2AC18, LTB4R2, MRPL16, PGAM1, MRPL36, UBE2S, RBM23, INTS14, AATF, SETD5, TTC4, ARMC6, UBE2C, CLK2, FAM120A2P, ARPC4-TTLL3, BRD8,
FAM219A
